Organism: Homo sapiens
Source: Enrichr library LINCS L1000 Chem Pert
Set type: genes differentially expressed after treatment with a drug or compound
Resource: https://clue.io/

Up-regulated or higher (30):
AAK1 ADAMTS8 ADCK2 AGRN APEH APOA1 ARHGEF10 COL4A3 DNTTIP2 EIF4B FERMT2 GM2A HTR2C HTR3A IL12A KCNK10 LRP3 MMP1 MPP3 NCR3 NEU2 NPR2 NPR3 NRG1 NRXN3
PPFIBP2 PPP1CA PTPRC TOX WASHC3

Down-regulated or lower (22):
ABHD2, ALDH3B1, AOX1, ASB4, BABAM2, BNC2, BTBD7, C19orf53, CDV3, CETN3, CREBBP, CROCC, CYP1A1, ERAP1, FAM13A, FEN1, HDGFL3, HLF, IFNA2, KAZN, TIMM17B, ZNF451

Gene list: CPC012 MCF7 24H-BRD-K58972465-10.0
